# TET2 (DataSet_03_271)

Organism: Homo sapiens
Source: KnockTF
Method: differential expression after knockdown or knockout of a transcription factor or cofactor; direction is not given

Most changed genes, in the source's order (500):
SCD, PERP, LIPH, AKTIP, TRAF1, HMOX1, SERPINB7, TXNIP, THOC7, IL6R, H2AC14, SKAP2, METAP2, SLC6A14, RPS6KA6, SLAMF7, GKN2, SESN2, HSPB8, CFHR1, TMEM14A, RNF38, OR5M10, DLG3, C1QTNF6,
TMEM40, TM4SF19, H2BC14, OTUD6B, CCL5, TET2, DDX1, NFIA, SPAG5, RNF13, NHP2, GPR137B, NAPG, STK40, MIR520C, FBXW10, CSF1, PPP1R15A, H4C8, IL12A, KLB, HMGN3, JCHAIN, CHAC1, ITGA5,
GBP1, NMU, BIRC3, GNG11, AFAP1-AS1, MYPN, FAABTP, BHLHA9, RNF130, STX2, TMEM38B, TMEM167A, IGF2BP3, SLC12A2, TP53TG3, C5, STK39, SEMA7A, SERPINB8, CLDN6, YPEL2, SNAPC3, ENPP5, OR2T6, C5orf24,
PRDM5, DUSP19, CLCN5, AKR1B10, PTGES, HTR1F, CYBRD1, CCNG1, NBR1, GOLT1B, GHR, MIPEP, ZBTB41, SNX10, VMA21, STK31, LMBR1L, TMEM156, CD163L1, TSPAN12, DDIT3, TET1, VPS4B, B3GALT1, NGRN,
ETS1, CCDC146, CBLC, JPH1, IDE, LGALS3BP, ATP6V0D2, LSM6, MIR30E, SCML2, ATF3, SYDE1, WDR35, KLRG1, CCNA1, DCP1A, C1S, CREB5, PCDHB13, WDR36, DHRS3, JAM3, DUSP10, INPP1, SCARB2,
LILRA3, VSTM1, TNFSF15, PLEKHM1, CCL4, MSI2, TRIM16L, TGFBR2, AMN1, PLSCR4, IL9, CFAP97, BTG2, MKNK2, PSMC3IP, DLAT, OR10C1, SLC22A5, XCL1, GPR155, FBXO4, GPM6B, ERLIN1, TMEM70, MRM1,
CFAP221, DSCC1, LIPN, OR52D1, TP53INP1, OR1N2, UBLCP1, SMARCA1, CXADR, CALML6, HBS1L, EEF2K, PRKRA, SNORD115-31, C3orf52, MIR124-3, CDK6, PIH1D2, KLRC2, TLR1, PRKAB2, C21orf91, ZDHHC15, TNFRSF9, MRGPRD,
AOX1, RP2, ZFYVE26, PRKG1, SLC39A8, DCAF4L1, PNLIPRP2, GALNT12, OXCT1, WASL, SAMD9, TNFRSF10B, SLC33A1, BMP5, ATP8A1, GPR141, MGLL, MAK16, TMEM63C, ST6GAL1, SLCO2A1, NKIRAS2, PDE8B, DYNC1LI2, PRR11,
PLAGL2, MAP2K3, KLHDC8B, MTX3, SDC2, SLC6A4, FPR3, BLZF1, CEBPE, NOP14, KIAA0040, MORF4, CDK1, STX3, THSD4, STEAP2, AKR1D1, IRF1, PDCD4, RHOB, SULT1C4, FAT4, STRADB, ZNF528, RAB23,
MIR320C1, BCKDHB, ENTPD7, FAM169A, OR10Z1, ACVR1C, PGPEP1L, KRTAP9-1, MIR96, TAS2R40, SHMT2, SLCO4A1, LRRC70, FANCI, MRPS9, DDIT4, TEAD1, SKAP1, SUMO3, ZSWIM4, DEPDC1B, DNAJB8, GYPE, CACHD1, EEIG1,
OR5I1, ZDHHC2, ASB9, PLPP4, LCE2C, NAP1L2, JUN, GNPAT, ACOX1, GORASP1, MICB, TMEM185B, GPR176, LHFPL2, IL31RA, C1QTNF9B, NDUFAB1, POU5F1B, ROPN1L, ACER2, CEACAM5, HP, LCA5, RGS2, CIDEB,
TRIM16, EHD1, FAM95B1, GNPTAB, TIPARP, SLC4A8, C2orf69, FCGR2A, SNORD50B, MCTS1, CRBN, TSPAN31, SAMD15, GLIPR1L2, CYP3A5, SNORD7, LAMC2, HBP1, PNO1, SYCN, SCAMP1, CXCL10, TREML2, C12orf57, LRRC8B,
TMEM87B, TRIM64B, ARHGEF6, DEPDC4, NMRAL2P, CPA4, HSPA1L, SLC25A40, CEACAM7, CD226, EPHX2, FXYD1, PHF7, SNORA61, ARPC5, FLJ37201, KLHDC3, ZNF35, CARD6, STC2, RBBP7, MIF4GD, MAP3K1, PARM1, LUZP6,
ZNF443, AKR1C3, CYP24A1, TPRG1L, VGLL4, EREG, AMPD3, UNC13A, CATSPER4, KCTD21, XTBD1, SLC7A6, EDEM3, EIF2S1, MIR93, FRK, ACBD7, GRPR, PRR4, MIR184, CCDC62, C20orf203, NUPR1, PHLPP2, PRKAA2,
KIF3A, CLDN20, SPRY2, COL8A1, RAB11FIP2, TM6SF1, ATP1A3, DUSP5, STRN, TMPRSS2, TIMM8A, ZBTB10, ENOPH1, UBN2, AGBL2, PTPN22, HOXB6, SERPINF2, HOXB5, CYP1A2, H4C13, GDF15, CD82, CHUK, YOD1,
CARS2, USP46, TAAR2, TOB1, KRTAP13-4, SLC44A1, TMEM174, STX12, OR2J3, CITED4, ZFP36L1, TGFBI, PAX4, MDH1, EFCAB10, PLA2G4C, DOCK10, WBP4, EDN1, DEFB104B, ARID3B, GPCPD1, SIDT1, VARS1, NAV3,
WFDC10A, TRIB3, KLRF1, TBX20, TCAF2, TRANK1, CDRT4, OR4C6, SGK3, TNRC6A, STYX, REEP1, TSC22D3, THAP2, CLDN12, OR2T34, OR2D2, HMMR, MAPK9, ADPRHL1, PTX3, ENPP2, MUSTN1, RNGTT, GALNT7,
NAP1L3, JAG1, ATRNL1, WDR54, ZDHHC9, ZNF705A, EPB42, OTOL1, OR4Q3, LILRA2, IGSF9B, TSC1, LOC442132, MRAP2, ANKRD52, ZNF22, MMGT1, RNASE2, FFAR2, VASN, ZBTB34, PROS1, DOCK11, SPC24, PLEKHG7,
OR4X2, NDRG1, ZNF354A, CD274, GXYLT1, CHRDL1, TIE1, MAP3K3, CARNMT1, MIR410, PIK3R3, NMUR2, LRRC10, RDH10, SOST, LYPD4, SESN3, ABHD6, ARL14, OR4C3, OR6Q1, MFSD6L, PCDHB8, TRIM61, PTPN21,
DHRS9, EPDR1, GLB1L2, SNORD25, GADD45A, ASCL3, ACO2, RPL7L1, MTHFD2L, USP38, CYP3A4, SLC35D1, LY96, CTSC, DNAL1, KRTAP15-1, ISL1, LCOR, DPRX, PLIN2, TUBA3E, ZFP36, MIR128-2, SCN3B, TMEM140
